BRD-A18497530_EI-293_ASC_24.0_h_10.0_um
Homo sapiens, Harmonizome dataset LINCS L1000 CMAP Signatures of Differentially Expressed Genes for Small Molecules

Set type: small molecule perturbation
Association: gene-small molecule associations by differential expression of gene following small molecule perturbation
Measurement: gene expression by L1000 assay

Increased expression (101):
- TKTL1 (transketolase like 1)
- SCG5 (secretogranin V)
- PRKCI (protein kinase C iota)
- HIPK1 (homeodomain interacting protein kinase 1)
- F2R (coagulation factor II thrombin receptor)
- CTSZ (cathepsin Z)
- PGGHG (protein-glucosylgalactosylhydroxylysine glucosidase)
- ELANE (elastase, neutrophil expressed)
- ADD3 (adducin 3)
- CLEC2B (C-type lectin domain family 2 member B)
- CDH11 (cadherin 11)
- EIF5A (eukaryotic translation initiation factor 5A)
- EXPH5 (exophilin 5)
- CXCL8 (C-X-C motif chemokine ligand 8)
- SERPINA1 (serpin family A member 1)
- LUM (lumican)
- SCG2 (secretogranin II)
- EGR1 (early growth response 1)
- CLU (clusterin)
- SELENOP (selenoprotein P)
- FN1 (fibronectin 1)
- COL4A6 (collagen type IV alpha 6 chain)
- BCL11A (BCL11 transcription factor A)
- NR2F1 (nuclear receptor subfamily 2 group F member 1)
- HLA-DQA1 (major histocompatibility complex, class II, DQ alpha 1)
- SPARCL1 (SPARC like 1)
- EFEMP1 (EGF-like fibulin extracellular matrix protein 1)
- WIF1 (Wnt inhibitory factor 1)
- RPL31 (ribosomal protein L31)
- CKB (creatine kinase B)
- PTHLH (parathyroid hormone like hormone)
- BGN (biglycan)
- LRRC17 (leucine rich repeat containing 17)
- NID1 (nidogen 1)
- ALDH6A1 (aldehyde dehydrogenase 6 family member A1)
- MXI1 (MAX interactor 1, dimerization protein)
- EDNRA (endothelin receptor type A)
- GLIPR1 (GLI pathogenesis related 1)
- MATN2 (matrilin 2)
- ASPN (asporin)
- CADM1 (cell adhesion molecule 1)
- MEIS1 (Meis homeobox 1)
- CALD1 (caldesmon 1)
- DKK3 (dickkopf Wnt signaling pathway inhibitor 3)
- RGS5 (regulator of G protein signaling 5)
- CERS6 (ceramide synthase 6)
- WSB1 (WD repeat and SOCS box containing 1)
- TIMP3 (TIMP metallopeptidase inhibitor 3)
- HIP1 (huntingtin interacting protein 1)
- VTCN1 (V-set domain containing T cell activation inhibitor 1)
- IGFBP3 (insulin like growth factor binding protein 3)
- MEIS2 (Meis homeobox 2)
- COL4A5 (collagen type IV alpha 5 chain)
- MN1 (MN1 proto-oncogene, transcriptional regulator)
- COL3A1 (collagen type III alpha 1 chain)
- CXADR (CXADR cell adhesion molecule)
- IER3 (immediate early response 3)
- DEFA4 (defensin alpha 4)
- TSPAN7 (tetraspanin 7)
- WT1 (WT1 transcription factor)
- ALDH5A1 (aldehyde dehydrogenase 5 family member A1)
- FRZB (frizzled related protein)
- LAMP3 (lysosome associated membrane protein 3)
- ANOS1 (anosmin 1)
- SLPI (secretory leukocyte peptidase inhibitor)
- LCN2 (lipocalin 2)
- GBP1 (guanylate binding protein 1)
- CEP70 (centrosomal protein 70)
- 1060P11.3
- TUSC3 (tumor suppressor candidate 3)
- AQP1 (aquaporin 1 (Colton blood group))
- ADGRF5 (adhesion G protein-coupled receptor F5)
- KCNJ2 (potassium inwardly rectifying channel subfamily J member 2)
- KRT4 (keratin 4)
- PRTN3 (proteinase 3)
- ALOX5AP (arachidonate 5-lipoxygenase activating protein)
- AZU1 (azurocidin 1)
- CLC (Charcot-Leyden crystal galectin)
- CPE (carboxypeptidase E)
- LTBP1 (latent transforming growth factor beta binding protein 1)
- CDC42 (cell division cycle 42)
- ITM2A (integral membrane protein 2A)
- FLRT2 (fibronectin leucine rich transmembrane protein 2)
- GLT8D2 (glycosyltransferase 8 domain containing 2)
- S100A9 (S100 calcium binding protein A9)
- STC1 (stanniocalcin 1)
- TTC3 (tetratricopeptide repeat domain 3)
- CALU (calumenin)
- PLPPR4 (phospholipid phosphatase related 4)
- H2BC4 (H2B clustered histone 4)
- MXRA5 (matrix remodeling associated 5)
- ABCG2 (ATP binding cassette subfamily G member 2 (JR blood group))
- ID4 (inhibitor of DNA binding 4)
- MMP9 (matrix metallopeptidase 9)
- KRT5 (keratin 5)
- ID3 (inhibitor of DNA binding 3)
- GUSBP3 (GUSB pseudogene 3)
- COL5A2 (collagen type V alpha 2 chain)
- HEG1 (heart development protein with EGF like domains 1)
- COL1A1 (collagen type I alpha 1 chain)
- PTN (pleiotrophin)

Decreased expression (148):
- TBC1D4 (TBC1 domain family member 4)
- NPY1R (neuropeptide Y receptor Y1)
- SOCS1 (suppressor of cytokine signaling 1)
- LSM6 (LSM6 homolog, U6 small nuclear RNA and mRNA degradation associated)
- TSPYL5 (TSPY like 5)
- CD164 (CD164 molecule)
- ALDH1A1 (aldehyde dehydrogenase 1 family member A1)
- DDIT4 (DNA damage inducible transcript 4)
- TMX4 (thioredoxin related transmembrane protein 4)
- CDKN1A (cyclin dependent kinase inhibitor 1A)
- SNRPB (small nuclear ribonucleoprotein polypeptides B and B1)
- MTCL1 (microtubule crosslinking factor 1)
- SACM1L (SAC1 like phosphatidylinositide phosphatase)
- NOP56 (NOP56 ribonucleoprotein)
- ACLY (ATP citrate lyase)
- CEBPA (CCAAT enhancer binding protein alpha)
- GLRX (glutaredoxin)
- RPS27L (ribosomal protein S27 like)
- TSC22D3 (TSC22 domain family member 3)
- JMJD6 (jumonji domain containing 6, arginine demethylase and lysine hydroxylase)
- INSIG1 (insulin induced gene 1)
- DUSP6 (dual specificity phosphatase 6)
- PCNA (proliferating cell nuclear antigen)
- TIPARP (TCDD inducible poly(ADP-ribose) polymerase)
- NNMT (nicotinamide N-methyltransferase)
- WASHC4 (WASH complex subunit 4)
- GLS (glutaminase)
- YBX3 (Y-box binding protein 3)
- PWP1 (PWP1 homolog, endonuclein)
- ATF5 (activating transcription factor 5)
- SYNE3 (spectrin repeat containing nuclear envelope family member 3)
- NGDN (neuroguidin)
- RBCK1 (RANBP2-type and C3HC4-type zinc finger containing 1)
- RPL36AL (ribosomal protein L36a like)
- TXLNA (taxilin alpha)
- IMP3 (IMP U3 small nucleolar ribonucleoprotein 3)
- KRT10 (keratin 10)
- COA3 (cytochrome c oxidase assembly factor 3)
- SEC24B (SEC24 homolog B, COPII component)
- MGAT2 (alpha-1,6-mannosyl-glycoprotein 2-beta-N-acetylglucosaminyltransferase)
- HMGB2 (high mobility group box 2)
- SLC16A3 (solute carrier family 16 member 3)
- COX7A1 (cytochrome c oxidase subunit 7A1)
- TMEM131L (transmembrane 131 like)
- TSKU (tsukushi, small leucine rich proteoglycan)
- LBR (lamin B receptor)
- SMPDL3A (sphingomyelin phosphodiesterase acid like 3A)
- RCN1 (reticulocalbin 1)
- SEPTIN9 (septin 9)
- SYNCRIP (synaptotagmin binding cytoplasmic RNA interacting protein)
- AHNAK (AHNAK nucleoprotein)
- HOXA10 (homeobox A10)
- TXNIP (thioredoxin interacting protein)
- ELOVL1 (ELOVL fatty acid elongase 1)
- PRP4K (pre-mRNA processing factor kinase PRP4K)
- VCP (valosin containing protein)
- RNPS1 (RNA binding protein with serine rich domain 1)
- PPARG (peroxisome proliferator activated receptor gamma)
- FOXJ3 (forkhead box J3)
- IGFBP4 (insulin like growth factor binding protein 4)
- GNE (glucosamine (UDP-N-acetyl)-2-epimerase/N-acetylmannosamine kinase)
- TXNDC9 (thioredoxin domain containing 9)
- CDC20 (cell division cycle 20)
- MKNK2 (MAPK interacting serine/threonine kinase 2)
- JAK1 (Janus kinase 1)
- PSMD3 (proteasome 26S subunit, non-ATPase 3)
- HSPA8 (heat shock protein family A (Hsp70) member 8)
- EFR3A (EFR3 homolog A)
- TNFRSF10B (TNF receptor superfamily member 10b)
- DDX52 (DExD-box helicase 52)
- MCUB (mitochondrial calcium uniporter dominant negative subunit beta)
- WTAP (WT1 associated protein)
- IDI1 (isopentenyl-diphosphate delta isomerase 1)
- UBAP2L (ubiquitin associated protein 2 like)
- RNMT (RNA guanine-7 methyltransferase)
- RRAGC (Ras related GTP binding C)
- CD79A (CD79a molecule)
- EIF6 (eukaryotic translation initiation factor 6)
- BUB3 (BUB3 mitotic checkpoint protein)
- CD163 (CD163 molecule)
- UTP3 (UTP3 small subunit processome component)
- CLTC (clathrin heavy chain)
- DNAJB1 (DnaJ heat shock protein family (Hsp40) member B1)
- RTCB (RNA 2',3'-cyclic phosphate and 5'-OH ligase)
- BAG3 (BAG cochaperone 3)
- CLTA (clathrin light chain A)
- ELOVL6 (ELOVL fatty acid elongase 6)
- RAE1 (ribonucleic acid export 1)
- PHF20 (PHD finger protein 20)
- XBP1 (X-box binding protein 1)
- MPRIP (myosin phosphatase Rho interacting protein)
- MACF1 (microtubule actin crosslinking factor 1)
- IRS2 (insulin receptor substrate 2)
- GSPT2 (G1 to S phase transition 2)
- TXNRD1 (thioredoxin reductase 1)
- TIMM9 (translocase of inner mitochondrial membrane 9)
- TCN1 (transcobalamin 1)
- PUF60 (poly(U) binding splicing factor 60)
- HMOX1 (heme oxygenase 1)
- NRIP1 (nuclear receptor interacting protein 1)
- TLE1 (TLE family member 1, transcriptional corepressor)
- CAVIN3 (caveolae associated protein 3)
- CAB39 (calcium binding protein 39)
- BLCAP (BLCAP apoptosis inducing factor)
- LAT2 (linker for activation of T cells family member 2)
- HK1 (hexokinase 1)
- ACSL1 (acyl-CoA synthetase long chain family member 1)
- BLVRA (biliverdin reductase A)
- PLAAT3 (phospholipase A and acyltransferase 3)
- PANK2 (pantothenate kinase 2)
- BNIP3 (BCL2 interacting protein 3)
- SNRPB2 (small nuclear ribonucleoprotein polypeptide B2)
- DRG1 (developmentally regulated GTP binding protein 1)
- GRWD1 (glutamate rich WD repeat containing 1)
- TLCD3A (TLC domain containing 3A)
- FOXO3 (forkhead box O3)
- RGS2 (regulator of G protein signaling 2)
- GDF15 (growth differentiation factor 15)
- CALML5 (calmodulin like 5)
- CDC42EP4 (CDC42 effector protein 4)
- RTRAF (RNA transcription, translation and transport factor)
- CCNB2 (cyclin B2)
- NRN1 (neuritin 1)
- FHL2 (four and a half LIM domains 2)
- SCAND1 (SCAN domain containing 1)
- TIMM13 (translocase of inner mitochondrial membrane 13)
- LDLR (low density lipoprotein receptor)
- FOSL1 (FOS like 1, AP-1 transcription factor subunit)
- ADGRG2 (adhesion G protein-coupled receptor G2)
- DNAJA1 (DnaJ heat shock protein family (Hsp40) member A1)
- PSMB8 (proteasome 20S subunit beta 8)
- SLC19A2 (solute carrier family 19 member 2)
- MAP3K4 (mitogen-activated protein kinase kinase kinase 4)
- SYNM (synemin)
- MVP (major vault protein)
- TRAM2 (translocation associated membrane protein 2)
- FDFT1 (farnesyl-diphosphate farnesyltransferase 1)
- USP22 (ubiquitin specific peptidase 22)
- TJP2 (tight junction protein 2)
- ATMIN (ATM interactor)
- PNP (purine nucleoside phosphorylase)
- LTF (lactotransferrin)
- PACSIN2 (protein kinase C and casein kinase substrate in neurons 2)
- TRAPPC3 (trafficking protein particle complex subunit 3)
- ACACA (acetyl-CoA carboxylase alpha)
- NMI (N-myc and STAT interactor)
- FABP7 (fatty acid binding protein 7)
- SAP30 (Sin3A associated protein 30)
